Set: GSE216326 2 V 1 SULODEXIDE MOUSE
Species: Mus musculus
Database: Enrichr library RummaGEO DrugPerturbations 2025
Study: GSE216326
Set type: genes differentially expressed after treatment with a drug or compound
Resource: https://rummageo.com/

Up-regulated or higher (140):
Aaas, Abcc5, Acsm4, Actr3, Adam15, Aen, Akt1s1, Ankrd40, Aph1b, Babam1, Bmal1, Bmp8b, Btg3, Ca2, Cbr3, Cc2d1a, Ccdc180, Ccdc80, Cchcr1, Ccng1, Cd34, Cd63, Cdhr2, Cdipt, Cdkl3,
Cdkn1a, Cebpe, Chrnb2, Cited1, Cln8, Cnih2, Commd3, Crot, Ctdnep1, Ctsd, Cyb561, Ddit4l, Ddx28, Dhx34, Eda2r, Eif2d, Ephx1, Faap20, Fam50b, Fermt3, Fkbp1a, Fth1, G6pdx, Gclc, Ggct,
Gmeb2, Gpc3, Gprin2, Grk2, Gtse1, Id1, Ifngr2, Il10rb, Inka2, Isyna1, Itm2c, Jpt1, Kbtbd13, Krt18, Ldhb, Limk1, Lmna, Lrrc41, Mapk3, Mapkapk3, Marveld3, Me2, Micu1, Mipol1, Mrpl50,
Ncoa5, Nek6, Nfya, Npas2, Npdc1, Nr1d1, Nt5dc2, Nudc, Nxph4, Pak4, Pgd, Pgrmc1, Phlda3, Pkp1, Pld3, Pmvk, Polr3c, Ppp2cb, Psmd5, Ptn, Rab44, Rab8b, Raf1, Relb, Rnd2,
Rplp0, Rtn4, Scn1b, Sesn2, Sh3bgrl3, Sinhcaf, Slc16a1, Slc18a1, Slc25a39, Slc35h1, Slc48a1, Smyd5, Spon2, Srp68, Srxn1, Stom, Tbc1d10b, Tbc1d2, Tctn3, Tecta, Tmem271rt, Tmem43, Tmem62, Tnfrsf10b, Tnip1,
Tpm1, Trmt9b, Tubb4b, Twf2, Ube2k, Uchl1, Ucp2, Ugdh, Unc45a, Vim, Vsig10, Xab2, Xpo1, Ywhah, Zfp365

Down-regulated or lower (127):
Abat, Abcc6, Abhd14b, Abhd18, Acat1, Acsm5, Adhfe1, Adra1b, Afmid, Agxt2, Ahcy, Akr1d1, Apoa1, Arl13b, Atad1, Atp11b, Atp11c, C1rl, Ca14, Ca5a, Cdc50a, Cirop, Cnot12, Coasy, Col27a1,
Cops3, Cpped1, Cyp27a1, Dcaf8, Dhdh, Dhtkd1, Dipk1a, Dkk4, Dnajc1, Dpp4, Dpys, Dym, Echdc2, Eif4b, Ephx2, Extl1, Fam8a1, Fbxo3, Fcho2, Fgf1, Gfm2, Ggt6, Ghrl, Glt1d1, Gna14,
Hectd3, Hgfac, Hmgn5, Hspb6, Ido2, Igf1, Igfals, Ikbkb, Il1rap, Ivd, Lgals8, Lrit1, Lrit2, Lzts3, Mccc2, Mmachc, Mmp19, Mrpl3, Mtfp1, Naaladl2, Ndst2, Nelfcd, Nmrk1, Nr2f2, Nrbp2,
Nxpe2, Oat, Ormdl1, Pccb, Pcmtd1, Pcyt2, Pdcd4, Phf20l1, Phyhd1, Plcg1, Rbm25, Sacm1l, Sdc2, Selenoo, Sepsecs, Serpinf1, Sfxn2, Sfxn5, Shmt1, Shroom1, Slc10a1, Slc1a2, Slc25a48, Slc26a4, Slc27a2,
Slc2a5, Slc35a3, SLCO1B3, Srsf11, St3gal3, St3gal4, Stard7, Steap3, Stk4, Sugct, Suox, Syne2, Tcf25, Tle2, Tmem123, Tmem220, Tmem250, Tmtc4, Ttc39c, Tymp, Ublcp1, Usp28, Vegfa, Vwce, Xylb,
Xylt2, Zfp445
